Organism: Mus musculus
Source: Enrichr library Gene Perturbations from GEO
Set type: genes differentially expressed after knockdown, knockout, mutation or overexpression of the named gene
Resource: http://www.ncbi.nlm.nih.gov/geo/

Up-regulated or higher (317):
1110003F02Rik, 1600029I14Rik, 1700012B09Rik, 2610028H24Rik, 2610528J11Rik, 2810040C05Rik, 2900012M01Rik, 3930401B19Rik, 4930444P10Rik, 4930578G10Rik, 4930595D18Rik, 6430598H11Rik, 6820408C15Rik, 9530019H20Rik, 9630021D06RIK, A130040M12Rik, A2m, A330075M08Rik, A330076H08Rik, AA407881, Abca8a, Abi3bp, Adam28, Adam33, Adamts12,
Adamts5, Adamts1, Adcyap1, Adgb, Adm, Agmo, Agr3, Agt, AI120166, Ajuba, Ak7, Akap14, Mak, Amph, Anxa8, Apol7a, Aqp4, Arg1, Arhgap6, Arl2bp, Armc3, Ascl1, Asic3, Atp1b2, AU040972, AU042950,
B230117O15Rik, B230214O09Rik, B4galt7, B830012L14Rik, Bbof1, Bnip3, Bpifa1, C030026M15Rik, C030048H21Rik, C130075A20Rik, C1ra, C1rb, C1s1, C230072F16Rik, C4b, C77648, Ca9, Cabcoco1, Capsl, Cbln4, Cbr2, Ccdc158, Ccdc162, Ccdc181, Ccdc39,
Ccdc40, Ccdc80, Ccdc81, Ccl12, Ccno, Cdc20b, Cdh7, Cdh8, Cds1, Cfap119, Cfap126, Cfap141, Cfap144, Cfap161, Cfap184, Cfap206, Cfap263, Cfap299, Cfap45, Cfap52, Cfap65, Cfap69, Cfap91, Cfap95, Cfap96,
Cfh, Cntn5, Colec12, Coxfa4l2, Cracdl, Ctsh, Cxcl3, Cyb561, Ahrr, Cyp2f2, Cyp2s1, D13Ertd666e, Daw1, Ddit4, Ddit4l, Ddx3y, Deup1, Dio3os, Dkk2, Dmkn, Dmp1, Dnaaf1, Dnaaf11, Dnah12, Dnah6,
Dnah7b, Dnai2, Dnai3, Dnajb13, Dnali1, Drc1, Drc11, Drc12, Drc3, Dynlrb2, Dynlt2a3, Dzank1, Ecrg4, Efcab10, Efemp1, Efhc1, Efhc2, Eif2s3y, Elmod1, Eml5, Enkur, Eno4, Enpp2, Hlf, Erich2,
Fam162b, Fam3d, Fam47e, Foxj1, Gal, Ggcx, Glis3, Gm11992, Gm19935, Gm3892, Gm3893, Gucy1a1, Heatr5a, Hdc, Higd1c, Hmox1, Hoatz, Hoxb6, Hspa2, Hspa4l, Ibsp, Ier3, Ift22, Ift70b, Ina,
Iqcg, Iqub, Katnal2, Kdm5d, Krt13, Krt18, Krt20, Krt4, Krt6a, Krt6b, Krt8, Ldb2, Lgals3, Liat1, LOC552901, LOC552902, Lrguk, Lrp1, Lrrc23, Lrrc34, Lrrc36, Lrrc46, Lrrc74b, Lrrn3, Ly6d,
Mab21l4, Mal, Mamdc2, Ebf3, Mapt, Matn2, Mdh1b, Meig1, Mlf1, Mmp13, Morn3, Morn5, Mpeg1, Mrgprf, Muc16, Myb, Mylk, Myo5c, Ndrg1, Neat1, Nfkbiz, Nme5, Nr2f1, Nrbp2, Nwd2,
Odad2, Odad4, Or51e2, Pax3, Pcdh9, Pde4d, Pde8b, Pglyrp1, Phox2a, Phox2b, Pierce1, Pierce2, Pih1d2, Plekha2, Plet1, Pmaip1, Pnma8a, Polr1b, Rbp4, Ppbp, Ppil6, Ppp1r36, Ppp1r3c, Prph, Rcan2,
Rgs17, Riiad1, Robo2, Ropn1l, Rptoros, Rsph1, Rsph10b, Rsph3b, Rsph4a, Rtl3, Rtn1, S100a6, Saxo2, Saxo4, Scg2, Scg3, Serpinb8, Serpine1, Serping1, Spp1, Slc24a3, Slc2a13, Slitrk1, Sned1, Spa17,
Spag6, Spag8, Spmip6, Spock3, Sprr1a, St6galnac5, Stk33, Stmn2, Stmn3, Stmn4, Syt4, Tasor, Tbx22, Tekt1, Tekt4, Tenm1, Tent5a, Tfpi2, Tgfb2, Tgfbr3, Tle2, Tmem107, Tmem212, Tppp3, Traf1,
Tsnaxip1, Tspyl1, Ttc16, Ttc21a, Ttc29, Upk3a, Uty, Vegfa, Vip, Vit, Ywhaz, Zcchc9, Zfp474, Zfp804a, Zmynd10, Zmynd12

Down-regulated or lower (283):
Cd55, Raet1a, Lrp5, Mylpf, C1qtnf7, Synpo2l, Fabp4, Nuf2, BC055324, Clec1a, Spc24, Ddias, Spsb4, Prokr2, Cd36, Cxcr4, Npm3-ps1, Chchd2l2, F630007L15Rik, Crym, Fam72a, 2810408I11Rik, Neb, Cav3, Cdc6,
Tmem182, 5033430I15Rik, Rrad, Gabra1, H2ac23, Mab21l3, Lyve1, Tnnt2, Fbxo5, Abcg5, Tnfsf11, Ttn, Parpbp, Gm15867, Tnnc1, Ankrd1, Knl1, Hmga2, Actn2, AI504432, Gmnn, Cdh15, Tacc3, Cyp1b1, Chtf18,
Gimap4, Dlx2, Ca2, Asb2, Cox6a2, D1Ertd564e, Calca, Thbs4, Myom1, 3110070M22Rik, Eda2r, B3galt6, Etv5, Tpbg, Cd48, Mylk4, Mnd1, Cdc25c, Rrm2, Fli1, Sgo2a, Ncapg, Mettl24, Nap1l2, Bub1,
Cenpu, Cdc25b, Ckap2, Tril, Ccna2, Cldn5, Colec10, Cpa3, Hs3st1, D730035F11Rik, Mfsd2a, Ndufaf5, Chrnb1, Sertad4, Tnnt1, Kntc1, Vgll2, Btnl9, Myf5, Exo1, Tceal7, Cdkn3, Srpk3, Grem2, Pdlim3,
Ablim3, H4c2, Cited1, Homer1, Mfap4, Adamts20, Islr2, Cenps, Tnni2, Haspin, Depdc1a, Sh2d1a, Hjv, Clec4a3, LOC100502777, Acta1, Actc1, Bub1b, Mymx, Cenpe, Hba-x, Ccnb2, Calcb, Mustn1, Spdl1,
Myl1, Mxd3, 9330118A15Rik, Shcbp1, Mvd, Pimreg, Cenpw, Swsap1, Mlh1, Gen1, Mybph, Tmem255a, Myf6, Pitx2, Trdn, Adcy7, H3c2, Eme1, Fhod3, Casq2, Klhl40, Mypn, Cdh4, Gins1, Tnnc2,
Myom2, Cenpm, Cacna2d3, Smpx, Anp32a, Slc40a1, Mtfr2, Dlx1as, Insig1, Ndc80, Tyms, Nexn, Vwa2, B3gnt5, 1110002E22Rik, 2010315B03Rik, Hbb-bh1, Pla2g4b, Myog, Kif11, Ccnb1, Gata3, Gatm, Artn, Hspb3,
Rfc4, Dscc1, Acaa1b, Cdca5, Prss12, Ppp1r1c, Tnnt3, Cavin4, Arhgap36, Myoz2, Spock1, Lrr1, Rimklb, Ryr1, Itih5, Prr32, Klhl4, Msc, Sln, Pgf, Uhrf1, Tk1, Cenph, Cenpp, Shisa2,
Mymk, Myh7, H2az2, Prkag3, Dhrs7c, Pgam2, Pantr1, Psmc3ip, Klhl41, Myh6, Unc45b, Rasl11b, Rps6ka6, Cyp26b1, Adamts6, AI428898, Atp1b4, Atp2a1, Rpa2, Chrna1, Egr3, Birc5, Ada, Rtn2, St6galnac2,
Clca1, Gprc5b, Hs3st6, Tnni1, Cbln1, Fbln5, Gimap5, Lmod3, Myot, Mybpc1, Itgb1bp2, Pbdc1, Irx2, Sgo1, Pold2, Palb2, AU023617, Msx1, Ambn, Prg4, Espl1, Ldb3, Gdf10, Ccnf, Brip1,
Adcy8, En1, Depdc1b, Ctla2b, Mpped2, Icam2, Tnmd, Xist, Col8a2, Apobec2, Rad51, Sostdc1, Aurkb, Tfap2b, H4c3, Srl, Lztfl1, Diaph3, Il33, Dusp9, Lmcd1, Il17b, Ptgds, Cyp26a1, Myh8,
Pf4, Fam199x, Csrp3, Mndal, Adss1, Myl4, Myh3, Cenpi

Gene set: Tgfb2 KD mouse GSE22989 sample 378
Study: GSE22989
